Ercalcitriol
Homo sapiens, Enrichr library LINCS L1000 Chem Pert Consensus Sigs

Set type: genes differentially expressed after treatment with a drug or compound
Resource: https://maayanlab.cloud/sigcom-lincs/#/Download

Up-regulated or higher (244):
ACOX2, ACTB, ACTC1, ADGRE5, AGR2, AKAP12, AKR1B1, AKR1B10, AKR1C2, ALCAM, ALDH1A1, ALDH2, ALOX5AP, AMIGO2, AMPD3, ANXA3, APLP2, AREG, ARHGAP22, ARHGEF2, ASNS, ATP8A1, AVPI1, AXL, BASP1,
BCL2A1, BEX4, BSG, C2CD2, CAB39, CAMK2N1, CAPG, CD37, CDA, CDC25B, CDKN1C, CEACAM6, CLDN7, CNN1, CPM, CRYAB, CRYBG1, CSRP1, CST3, CSTA, CSTB, CTSB, CTSD, CTSZ, CXCL2,
CYB5R2, CYBA, DDIT4, DHRS9, DIXDC1, DOCK2, DPYSL2, DSE, DSTN, DUSP1, EHD2, EIF2S2, EIF5, ELL2, ENO1, ENO2, ENPP2, EPS8L2, EREG, FBP1, FGFBP1, FKBP1A, FLNA, FN1, FOSL1,
FSCN1, FXYD6, G0S2, GALNT12, GALNT6, GAP43, GCHFR, GPER1, GPRC5A, GPX3, GSDME, GSTP1, HACD1, HERPUD1, HMGA2, HSPA8, HSPB7, HTR2B, ID1, IFITM1, IGFBP3, IGFBP5, IGFBP6, IL1A, INHBA,
IRF8, ITGB2, KRT18, KRT19, KRT7, KYNU, L1CAM, LARP6, LCN2, LCP1, LDOC1, LEPR, LGALS3BP, LITAF, LPAR1, LTA4H, LTBP2, MAL, MALL, MAP1A, MAPK13, MDFIC, MDK, MGLL, MGP,
MMP1, MMP12, MMP3, MRPL23, MRPS16, MS4A4A, MSRB2, MUC5B, MYO1E, NDP, NFKBIA, NKX2-1, NRIP1, NRP1, NSDHL, NXN, P3H2, PDGFA, PDGFC, PDLIM4, PEG10, PGAM1, PGD, PHGDH, PHLDA2,
PIN1, PITX1, PKM, PLAU, PLD3, PLOD2, PLPP3, PNMA2, POLD4, PPP1R3C, PRELP, PRSS8, PSAP, PSIP1, PTGIS, PTK2, RAB25, RABAC1, RAC2, RARRES1, RBP4, RBPMS, RFTN1, RGS10, RHOD,
RNH1, RPL10, RRAS, RTL8C, S100A11, S100A14, SCD, SCEL, SDC4, SEL1L3, SEMA3B, SERPINA3, SERPINB1, SERPINB2, SERPINB3, SFTPD, SH3GLB2, SH3TC1, SHTN1, SLC39A8, SLC6A14, SMAD7, SMCO4, SORT1, SPINT2,
SQOR, SSR4, STC1, STEAP3, STK39, STMN2, SVIL, TAGLN2, TCEA2, TF, TFF1, TFPI, TFPI2, TGM2, THBS2, TMEM230, TNC, TNFAIP2, TNFAIP8, TNFRSF11B, TNFSF13, TPBG, TPCN1, TPD52L1, TPM4,
TRAM1, TREM1, TRIB3, TSKU, TSPAN1, TSPAN8, TXNRD1, UCHL1, UGP2, UPP1, VAT1, VDAC1, VEGFA, VEGFC, VOPP1, WFDC2, YME1L1, ZDHHC4, ZNF185

Down-regulated or lower (244):
AADAC, ACSL5, ADD3, ADRA2A, ANKRD11, APOD, APOL3, APOLD1, AQP3, ARG1, ARHGAP25, ARID4B, ARL6IP1, ARNT2, ASPN, ATF3, AZGP1, BANK1, BRD2, BRD4, BTG3, CASP7, CAST, CCDC47, CCN2,
CCNF, CD200, CD320, CD36, CD93, CDC25A, CDKN1B, CEACAM1, CFB, CHD4, CHD7, CLC, CLEC2B, CLIC5, CLU, COL11A1, COL3A1, COL5A2, CREBBP, CSRP2, CXADR, CXCL14, CYP4B1, DACH1, DAXX,
DDX3Y, DEFA4, DEGS1, DNAJA3, DSC1, E2F3, EAPP, ECI2, EDNRB, EGR3, EIF1AY, ERG, ERVMER34-1, ETNK1, EXPH5, FABP4, FAM53C, FCGR3B, FGFR3, FMO1, FRAT2, GAD1, GAS2L1, GBP1, GIMAP4,
GJA1, GMPR, GNAS, GOLIM4, GOLM1, GPM6B, GPRC5B, GRAMD1C, GSDMB, GSTM3, GTF2B, GUCY1A1, HECA, HERC5, HEY1, HMG20B, HMGCS1, HMGCS2, HOXC6, HSPA1A, ID4, IFI27, IFI35, IFI44L, IFI6,
IFIH1, IFIT1, IFIT2, IFIT3, IFIT5, IFT25, INHBB, IP6K2, IQGAP2, ISG15, ITGB1BP1, KDM5D, KLF9, KLRK1, KRT1, KRT14, KRT2, KRT20, KRT23, KRT5, KRT81, LAMC1, LDLRAD4, LEF1, LIMS1,
LMO2, LPAR2, LPAR6, LPIN2, LPL, LRRFIP1, LTF, MAGEA1, MAGEA12, MAGEA3, MAGEA6, MANSC1, MARCKSL1, MEF2C, MFAP3L, MFSD12, MMP11, MSL1, MT1F, MT1X, MX1, MXRA5, NAT1, NEBL, NEDD9,
NELL2, NEO1, NFATC3, NID1, NOLC1, NTRK2, NUP153, NXT2, OAS2, PDLIM3, PDPK1, PF4, PIP, PLPPR4, PLXNC1, POMZP3, PPBP, PPP3CA, PRAME, PRR5L, PSMB8, PTCH1, PTGER3, PTGER4, PUF60,
RAB13, RAB40B, RAI2, RBBP6, RBM22, RCAN1, RCN2, RELB, RGCC, RGL2, RNF103, RNF38, RPP40, RPS27L, RPS4Y1, RPS6KA5, RSAD2, RTP4, SARAF, SCGB1D2, SCGB2A2, SCUBE2, SEPHS2, SERPINI1, SLC12A2,
SLC26A2, SLC30A1, SLC4A1, SNAI2, SORD, SOX9, SP110, SP3, SPARC, SPARCL1, SPINK1, SPRY1, STEAP1, STK10, STUB1, TAC1, TAP1, TBC1D4, TBC1D9, TIMP3, TKTL1, TLE1, TNFAIP6, TOB1, TRPS1,
TSFM, TSPAN7, TWIST1, TYRP1, UGT2B28, USP18, UTP14A, VAV3, WT1, XAF1, ZBTB18, ZDHHC11, ZIC1, ZNF107, ZNF200, ZNF217, ZNF267, ZNF423, ZNF91
